# CAPN6

Organism: Homo sapiens
Source: Harmonizome dataset CM4AI KOLF21J CRISPRi Gene Perturbation Atlas
Set type: gene perturbation
Association: gene-gene perturbation associations by differential expression of gene A following perturbation of gene B
Measurement: gene expression by RNA-seq

calpain 6. Calpains are ubiquitous, well-conserved family of calcium-dependent, cysteine proteases. The calpain proteins are heterodimers consisting of an invariant small subunit and variable large subunits. The large subunit possesses a cysteine protease domain, and both subunits possess calcium-binding domains. Calpains have been implicated in neurodegenerative processes, as their activation can be triggered by calcium influx and oxidative stress. The protein encoded by this gene is highly expressed in the placenta. Its C-terminal region lacks any homology to the calmodulin-like domain of other calpains. The protein lacks critical active site residues and thus is suggested to be proteolytically inactive. The protein may play a role in tumor formation by inhibiting apoptosis and promoting angiogenesis. [provided by RefSeq, Nov 2009] (NCBI Entrez Gene Database, 827)

Increased expression (269):
ITGAD, ANKRD55, ACTR3C, UTS2B, GPR12, ZMYND15, BTNL9, SLC2A9, C6orf58, RPA4, SPMAP2L, LAIR1, SMIM17, LANCL3, LPO, RGS11, EIF4E1B, KLRF1, PCDHB8, SLC26A9, ARHGEF38, NPR3, MUCL3, CFAP65, AVP,
C3orf22, PTGER1, NLRP3, DPYS, CA9, SSTR1, SP7, OR52E8, CNTNAP3, SLC9A3, AZGP1, GJB3, PAX2, PCDHGB3, SLC22A13, SIGLEC1, SHCBP1L, NDST4, GADL1, OXT, HLA-DRB5, BFSP2, PRDM13, ATOH7, TAS2R10,
ACOT12, CPLX4, ATP1A4, ACY3, HBZ, RFX6, COL15A1, TMEM71, LRRC10B, CD164L2, CELA1, TTLL8, ACVRL1, TBC1D22A, LGI3, LGI1, DLL4, ITIH2, GLUD2, NXPE2, GNGT2, OTOF, MCHR1, MCHR2, DUSP8,
STMN4, RSPH4A, LY6K, TAF1L, MROH5, CCDC9B, CCN6, CLXN, FAM240C, STRIT1, H3-7, MYMK, MAJIN, H1-8, CFAP206, GARIN1A, CALHM5, MINAR2, PNPLA1, LRRC70, SLC22A10, P2RY2, TMPRSS11A, HRH1, SLC6A7,
CARD18, UCN, SLC5A7, FAM167A, TRH, RS1, MAGEB1, THPO, PABPC1L2B, FMR1NB, LRRC3C, CLDN22, CCR4, PIWIL1, FAM186B, CFAP45, SIM2, CD79A, CABP4, SLC22A9, SLC6A13, ITGB7, PHOSPHO1, GBA3, HSF4,
SPRN, CSPG4, TSPAN32, PRND, OR52N4, SIGLEC11, ALOX15B, SYNGR4, VAV1, CROCC2, GPR61, CSDC2, PCDHGB5, ITGB2, C16orf78, APOC2, CALHM3, BPIFB1, P2RX3, C8G, PRR35, KCNS2, HCRT, CST9, CLDN34,
C18orf63, CLIC3, DNAJB13, KCNK4, NACAD, POU3F3, PRAC1, DCAF8L2, SLC51B, SYTL4, MSLN, LY6G6D, EPO, ANGPTL6, LDLRAD2, HPGDS, CD34, CASQ1, ROS1, OR51I2, IRX4, GPR149, EFCC1, TMEM184A, GALNT15,
FADS6, SLITRK6, QRFP, SLC22A7, GPAT2, KIF12, PPEF2, GPR142, VCAM1, ORM1, APOL6, GCM2, PLA2G5, ITPKA, ENTPD3, LOC124904542, GET4, OPN1SW, TMEM31, AKAP14, DOCK8, DPM1, MYBPC1, RHD, EMP2,
CFAP61, TMEM203, SNCA, EIF4E2, TMEM37, TOLLIP, RNF135, TMEM25, GOSR2, CAVIN1, ATP1B2, TSPAN3, ITPR2, KCTD3, ZNF182, CAMSAP3, COLQ, UAP1, CC2D2A, MOGAT1, KANK1, YIPF6, NDOR1, H2AC16, TBC1D3L,
SPATA31H1, PLEKHA7, ABLIM2, E2F4, MOB1A, ARPC2, STAM, TAF8, ALG14, HAX1, BBS5, MST1, FCRL5, ZNF837, LIMS1, LMX1B, CEP104, FOXK2, PALS2, SCD5, HMG20B, FAM20B, GTF2E2, GPN2, TCIRG1,
RSRP1, LIMK2, USP25, FGGY, CITED4, YPEL1, ARL8A, DBP, PGBD2, CRYBB1, GK, FBLN1, CCDC57, PC, AASS, RANBP6, TM6SF1, NUDC, DDX23

Decreased expression (115):
- LRRIQ3 (leucine rich repeats and IQ motif containing 3)
- DNAI2 (dynein axonemal intermediate chain 2)
- CCDC194 (coiled-coil domain containing 194)
- CMTM2 (CKLF like MARVEL transmembrane domain containing 2)
- PRRT1 (proline rich transmembrane protein 1)
- RNF112 (ring finger protein 112)
- CYP2F1 (cytochrome P450 family 2 subfamily F member 1)
- RUFY4 (RUN and FYVE domain containing 4)
- SLCO1C1 (solute carrier organic anion transporter family member 1C1)
- GSTT2B (glutathione S-transferase theta 2B)
- PLEKHG7 (pleckstrin homology and RhoGEF domain containing G7)
- RASL10A (RAS like family 10 member A)
- RPL3L (ribosomal protein L3 like)
- PKD1L1 (polycystin 1 like 1, transient receptor potential channel interacting)
- TMEM121 (transmembrane protein 121)
- ZNF804A (zinc finger protein 804A)
- CHRND (cholinergic receptor nicotinic delta subunit)
- NPAP1 (nuclear pore associated protein 1)
- TAL2 (TAL bHLH transcription factor 2)
- UCHL3 (ubiquitin C-terminal hydrolase L3)
- MMP19 (matrix metallopeptidase 19)
- LRG1 (leucine rich alpha-2-glycoprotein 1)
- S100A14 (S100 calcium binding protein A14)
- VCX3B (variable charge X-linked 3B)
- DMRT1 (doublesex and mab-3 related transcription factor 1)
- CTXN2 (cortexin 2)
- SHD (Src homology 2 domain containing transforming protein D)
- MYPN (myopalladin)
- GBX2 (gastrulation brain homeobox 2)
- ZC3H11D (zinc finger CCCH-type containing 11D)
- CLDN14 (claudin 14)
- FCMR (Fc mu receptor)
- C3orf80 (chromosome 3 open reading frame 80)
- C4orf50 (chromosome 4 open reading frame 50)
- FAM133A (family with sequence similarity 133 member A)
- FSTL5 (follistatin like 5)
- CFAP77 (cilia and flagella associated protein 77)
- GLCCI1 (glucocorticoid induced 1)
- TTC14 (tetratricopeptide repeat domain 14)
- MAP4K5 (mitogen-activated protein kinase kinase kinase kinase 5)
- URB1 (URB1 ribosome biogenesis factor)
- HSPA2 (heat shock protein family A (Hsp70) member 2)
- RAB21 (RAB21, member RAS oncogene family)
- IQSEC3 (IQ motif and Sec7 domain ArfGEF 3)
- RNASE1 (ribonuclease A family member 1, pancreatic)
- DUS4L (dihydrouridine synthase 4 like)
- NDUFAF4 (NADH:ubiquinone oxidoreductase complex assembly factor 4)
- SORBS2 (sorbin and SH3 domain containing 2)
- AIFM1 (apoptosis inducing factor mitochondria associated 1)
- ARFIP1 (ARF interacting protein 1)
- GNPTAB (N-acetylglucosamine-1-phosphate transferase subunits alpha and beta)
- PEX5 (peroxisomal biogenesis factor 5)
- TESK2 (testis associated actin remodelling kinase 2)
- LIN7C (lin-7 cell polarity scaffold C)
- ISM1 (isthmin 1)
- ECEL1 (endothelin converting enzyme like 1)
- SLC25A45 (solute carrier family 25 member 45)
- ZNF628 (zinc finger protein 628)
- HES4 (hes family bHLH transcription factor 4)
- SEL1L2 (SEL1L2 adaptor subunit of SYVN1 ubiquitin ligase)
- C17orf78 (chromosome 17 open reading frame 78)
- LTC4S (leukotriene C4 synthase)
- COX7A1 (cytochrome c oxidase subunit 7A1)
- ABO (ABO, alpha 1-3-N-acetylgalactosaminyltransferase and alpha 1-3-galactosyltransferase)
- PTCH2 (patched 2)
- KIAA1671 (KIAA1671)
- NFKB1 (nuclear factor kappa B subunit 1)
- VPS37C (VPS37C subunit of ESCRT-I)
- TIE1 (tyrosine kinase with immunoglobulin like and EGF like domains 1)
- HIVEP1 (HIVEP zinc finger 1)
- MATCAP2 (microtubule associated tyrosine carboxypeptidase 2)
- TXNDC9 (thioredoxin domain containing 9)
- S1PR5 (sphingosine-1-phosphate receptor 5)
- NAA16 (N-alpha-acetyltransferase 16, NatA auxiliary subunit)
- MCF2 (MCF.2 cell line derived transforming sequence)
- NPIPA5 (nuclear pore complex interacting protein family member A5)
- JRK (Jrk helix-turn-helix protein)
- MTMR2 (myotubularin related protein 2)
- ERCC6L (ERCC excision repair 6 like DNA helicase)
- LIPE (lipase E, hormone sensitive type)
- ARPC4 (actin related protein 2/3 complex subunit 4)
- CEBPA (CCAAT enhancer binding protein alpha)
- CHST2 (carbohydrate sulfotransferase 2)
- SEMA3A (semaphorin 3A)
- MAN2C1 (mannosidase alpha class 2C member 1)
- GSDMB (gasdermin B)
- CALR (calreticulin)
- FGFR3 (fibroblast growth factor receptor 3)
- SGK2 (serum/glucocorticoid regulated kinase 2)
- NME9 (NME/NM23 family member 9)
- COBLL1 (cordon-bleu WH2 repeat protein like 1)
- RTTN (rotatin)
- TMEM267 (transmembrane protein 267)
- CEP112 (centrosomal protein 112)
- RHBDF2 (rhomboid 5 homolog 2)
- C8orf34 (chromosome 8 open reading frame 34)
- CGAS (cyclic GMP-AMP synthase)
- CANT1 (calcium activated nucleotidase 1)
- CALM1 (calmodulin 1)
- VRTN (vertebrae development associated)
- CHTOP (chromatin target of PRMT1)
- WDR59 (WD repeat domain 59)
- B4GAT1 (beta-1,4-glucuronyltransferase 1)
- PDCD4 (programmed cell death 4)
- TLL2 (tolloid like 2)
- MDC1 (mediator of DNA damage checkpoint 1)
- TMEM183A (transmembrane protein 183A)
- SWAP70 (switching B cell complex subunit SWAP70)
- NAA40 (N-alpha-acetyltransferase 40, NatD catalytic subunit)
- PRPF38B (pre-mRNA processing factor 38B)
- DGLUCY (D-glutamate cyclase)
- GLIS2 (GLIS family zinc finger 2)
- NUP153 (nucleoporin 153)
- PLXND1 (plexin D1)
- CPNE7 (copine 7)
